Organism: Homo sapiens
Source: Enrichr library LINCS L1000 Chem Pert
Set type: genes differentially expressed after treatment with a drug or compound
Resource: https://clue.io/

Up-regulated or higher (90):
CYP2E1, KAZN, CPD, ECPAS, PCBD1, HACL2, ALDOA, FASTKD5, RNMT, NPEPL1, CHAC1, STUM, DNAJB4, WSB1, TAPBPL, IFNAR1, PGAM1, NQO2, INO80B, NR0B2, EPS8L1, HUNK, EDA2R, ACD, ETS1,
WNT7A, NPR1, PHKA1, RPA1, KBTBD11, LMX1B, PIP4K2A, LMF2, PPP3R1, MSX1, ITGB1BP1, MAP7, RBKS, CDC40, ALDH9A1, ITGA10, HAVCR1, P2RY13, WASHC3, CALY, PDS5A, BTG1, TBC1D1, IGHMBP2, MLEC,
APMAP, KAT8, MEAK7, TJAP1, TGFB2, CLEC1B, TAFAZZIN, KATNA1, WWOX, DTNA, PKLR, CMAS, WSB2, IREB2, PRPSAP2, REEP4, DECR2, DYNLT3, SOS2, COPS7B, RREB1, CACNA1G, ATP1B1, FERMT2, CCDC30,
PLCE1, NPRL3, NR0B1, CYP2W1, YME1L1, IGHA1, DNMT1, NR4A3, HSPG2, OSBPL7, RPAIN, IGFALS, USP15, PSMB1, PPP1R14B

Down-regulated or lower (25):
- TMED10 (transmembrane p24 trafficking protein 10)
- DHRS2 (dehydrogenase/reductase 2)
- FAM222B (family with sequence similarity 222 member B)
- C6orf62 (chromosome 6 open reading frame 62)
- AURKA (aurora kinase A)
- DRAP1 (DR1 associated protein 1)
- AGAP2 (ArfGAP with GTPase domain, ankyrin repeat and PH domain 2)
- EIF1AX (eukaryotic translation initiation factor 1A X-linked)
- REX1BD (required for excision 1-B domain containing)
- B4GALT7 (beta-1,4-galactosyltransferase 7)
- ERG (ETS transcription factor ERG)
- SPX (spexin hormone)
- ARTN (artemin)
- AQP1 (aquaporin 1 (Colton blood group))
- ABHD5 (abhydrolase domain containing 5, lysophosphatidic acid acyltransferase)
- HCG4 (HLA complex group 4)
- ANO10 (anoctamin 10)
- NMT1 (N-myristoyltransferase 1)
- CFH (complement factor H)
- GNAI2 (G protein subunit alpha i2)
- ILK (integrin linked kinase)
- EHD1 (EH domain containing 1)
- ATXN7L1 (ataxin 7 like 1)
- BBX (BBX high mobility group box domain containing)
- IKBKE (inhibitor of nuclear factor kappa B kinase subunit epsilon)

Set: CPC002 HA1E 24H-pheniramine maleate-10.0
